# RAB11A

Organism: Homo sapiens
Source: CM4AI KOLF21J CRISPRi Gene Perturbation Atlas, Harmonizome

Up-regulated genes (219):
AASDHPPT, ADAD2, ADAMTS9, AK6, AKNAD1, ALOXE3, AMN, ANGPTL4, ANXA1, APOH, ARR3, ARSF, ART4, ATP5F1C, AURKC, BCAP29, BCO1, BLOC1S1, BTNL9, C11orf16, C2orf66, C7, CA1, CABP4, CACNG1,
CAGE1, CASQ1, CATSPERD, CBLC, CCDC167, CD160, CD28, CD300LF, CDK2, CEP170B, CFAP184, CFAP61, CFAP90, CHD5, CLCF1, CLDN16, CLMN, CNTF, CSF3, DCAF4L1, DCLK3, DEMA1, DIP2C, DNAH12, DNAH2,
FAIM2, FAM229B, FAM90A26, FAM9B, FBF1, FCRLB, FETUB, FGD2, FGF16, G3BP1, GABRA5, GALNT7, GNAT3, GOLGA6A, GOLGA6C, GOLGA6L4, GPR35, GPRASP3, GREM1, HARBI1, HBZ, HIGD1B, HLA-DMB, HMMR, HSD17B12,
IFT38, IKBKB, IL16, IL1R1, IL22RA1, IRX1, KCNH4, KCNJ2, KCNJ8, KLHDC1, KLHL35, KLRK1, KRTAP5-7, KY, LAMP3, LARP1B, LHB, LIPJ, LIX1, LOXHD1, LOXL4, LPA, LPAR5, LSM7, MAG,
MAGOH, MAMLD1, MAP1LC3C, MGAM2, MGARP, MISP3, MSANTD1, MST1R, NAGS, NANOGNB, NKX3-1, NMUR1, NOX4, NPIPB9, NPM1, NUCB1, NUDT13, NYX, OLAH, OR13A1, OR51Q1, OR6B1, OSR2, P2RX2, P2RY13,
PADI1, PAX5, PCDH12, PCDHGA11, PCSK5, PDCD1, PELO, PF4V1, PGA5, PIGB, PKD2L1, PLAT, PLCD4, PLGLB2, PLIN1, PNLIPRP2, PNMA5, POU3F2, PPBP, PRADC1, PRR20G, PRRT4, PVRIG, RAD51AP2, RASGRP3,
RERGL, RIPPLY2, ROM1, RP1, RTBDN, RTN4RL1, S100A5, S100G, S100P, SACK1A, SEPTIN14, SERPINA10, SHD, SIX6, SLC52A1, SLC5A2, SLC6A3, SLC7A2, SLCO1C1, SMAD2, SMG9, SMLR1, SNTN, SPAAR, SPATA12,
SPMIP3, STRIT1, SUGT1, SULT1C4, SULT2B1, SYT15, TARDBP, TCHH, TCIRG1, TCP11, TDRD10, TEKTL1, TEX13B, TEX54, TFPI, TGOLN2, TH, TM4SF1, TMEM139, TMEM63B, TNFSF18, TNN, TPCN1, TPGS1, TRIM13,
TRIM55, TRPA1, TRPM2, TTC16, UCP1, UNC13A, UTS2, VSTM1, VTCN1, WAS, WDR27, XIRP2, ZAN, ZC3H11B, ZDHHC9, ZFP28, ZGLP1, ZNF675, ZNF879
